Organism: Mus musculus
Source: Enrichr library SysMyo Muscle Gene Sets
Set type: genes differentially expressed in disease samples or models against controls
Resource: http://sys-myo.rhcloud.com/

Up-regulated or higher (107):
- 4930512H18Rik (RIKEN cDNA 4930512H18 gene)
- Acadl (acyl-Coenzyme A dehydrogenase, long-chain)
- Acadm (acyl-Coenzyme A dehydrogenase, medium chain)
- Acat1 (acetyl-Coenzyme A acetyltransferase 1)
- Acsl6 (acyl-CoA synthetase long-chain family member 6)
- Adipoq (adiponectin, C1Q and collagen domain containing)
- Alas2 (aminolevulinic acid synthase 2, erythroid)
- Aldh1a1 (aldehyde dehydrogenase family 1, subfamily A1)
- Amy1 (amylase 1, salivary)
- Aox1 (aldehyde oxidase 1)
- Apol6 (apolipoprotein L 6)
- Asb10 (ankyrin repeat and SOCS box-containing 10)
- Atp6v0a2 (ATPase, H+ transporting, lysosomal V0 subunit A2)
- BC048679 (cDNA sequence BC048679)
- Bhlhe40 (basic helix-loop-helix family, member e40)
- Blcap (bladder cancer associated protein)
- Ca2 (carbonic anhydrase 2)
- Calm4 (calmodulin 4)
- Cbfb (core binding factor beta)
- Ccndbp1 (cyclin D-type binding-protein 1)
- Cd209d (CD209d antigen)
- Cry2 (cryptochrome circadian regulator 2)
- Cytl1 (cytokine-like 1)
- Decr1 (2,4-dienoyl CoA reductase 1, mitochondrial)
- Dipk1a (divergent protein kinase domain 1A)
- Dkk3 (dickkopf WNT signaling pathway inhibitor 3)
- Dpyd (dihydropyrimidine dehydrogenase)
- Dtnbp1 (dystrobrevin binding protein 1)
- Ech1 (enoyl coenzyme A hydratase 1, peroxisomal)
- Eci1 (enoyl-Coenzyme A delta isomerase 1)
- Eepd1 (endonuclease/exonuclease/phosphatase family domain containing 1)
- Eml5 (echinoderm microtubule associated protein like 5)
- Hlf (HLF transcription factor, PAR bZIP family)
- Erlin1 (ER lipid raft associated 1)
- Fbxl4 (F-box and leucine-rich repeat protein 4)
- Fmo2 (flavin containing monooxygenase 2)
- Gm28050 (predicted gene, 28050)
- Gpx3 (glutathione peroxidase 3)
- Hook1 (hook microtubule tethering protein 1)
- Ide (insulin degrading enzyme)
- Itgb5 (integrin beta 5)
- Lep (leptin)
- Lncpint (long non-protein coding RNA, Trp53 induced transcript)
- Lonp2 (lon peptidase 2, peroxisomal)
- Maco1 (macoilin 1)
- Maob (monoamine oxidase B)
- Mapk1ip1 (mitogen-activated protein kinase 1 interacting protein 1)
- Mchr1 (melanin-concentrating hormone receptor 1)
- Mepce (methylphosphate capping enzyme)
- Mib1 (MIB E3 ubiquitin protein ligase 1)
- Mnat1 (menage a trois 1)
- Morn4 (MORN repeat containing 4)
- Mylip (myosin regulatory light chain interacting protein)
- Myo5c (myosin VC)
- Napb (N-ethylmaleimide sensitive fusion protein attachment protein beta)
- Nek6 (NIMA (never in mitosis gene a)-related expressed kinase 6)
- Nkain1 (Na+/K+ transporting ATPase interacting 1)
- Nnat (neuronatin)
- Nploc4 (NPL4 homolog, ubiquitin recognition factor)
- Npr3 (natriuretic peptide receptor 3)
- Pde7a (phosphodiesterase 7A)
- Pde8a (phosphodiesterase 8A)
- Pgcka1 (PDCD10 and GCKIII kinases associated 1)
- Phf20l1 (PHD finger protein 20-like 1)
- Pla2g7 (phospholipase A2, group VII (platelet-activating factor acetylhydrolase, plasma))
- Prkce (protein kinase C, epsilon)
- Prkcq (protein kinase C, theta)
- R3hdm1 (R3H domain containing 1)
- Rasd2 (RASD family, member 2)
- Reep6 (receptor accessory protein 6)
- Rpl4 (ribosomal protein L4)
- Rps6kb1 (ribosomal protein S6 kinase B1)
- Rrad (Ras-related associated with diabetes)
- Rrm1 (ribonucleotide reductase M1)
- Serpine1 (serine (or cysteine) peptidase inhibitor, clade E, member 1)
- Serpinf2 (serine (or cysteine) peptidase inhibitor, clade F, member 2)
- Six4 (sine oculis-related homeobox 4)
- Slc12a5 (solute carrier family 12, member 5)
- Slc25a28 (solute carrier family 25, member 28)
- Slc40a1 (solute carrier family 40 (iron-regulated transporter), member 1)
- Slc4a1 (solute carrier family 4 (anion exchanger), member 1)
- Slc60a1 (solute carrier family 60 member 1)
- Slc6a6 (solute carrier family 6 (neurotransmitter transporter, taurine), member 6)
- Slf1 (SMC5-SMC6 complex localization factor 1)
- Sln (sarcolipin)
- Smoc1 (SPARC related modular calcium binding 1)
- Sncg (synuclein, gamma)
- Sorbs2 (sorbin and SH3 domain containing 2)
- Stab2 (stabilin 2)
- Stom (stomatin)
- Tfdp2 (transcription factor Dp 2)
- Tiparp (TCDD-inducible poly(ADP-ribose) polymerase)
- Tmed4 (transmembrane p24 trafficking protein 4)
- Tmem37 (transmembrane protein 37)
- Tmem45b (transmembrane protein 45b)
- Tnrc6a (trinucleotide repeat containing 6a)
- Trmt1 (tRNA methyltransferase 1)
- Tuba4a (tubulin, alpha 4A)
- Upf2 (UPF2 regulator of nonsense transcripts homolog (yeast))
- Vezf1 (vascular endothelial zinc finger 1)
- Vwa8 (von Willebrand factor A domain containing 8)
- Wfikkn2 (WAP, follistatin/kazal, immunoglobulin, kunitz and netrin domain containing 2)
- Zc3h14 (zinc finger CCCH type containing 14)
- Zfp3 (zinc finger protein 3)
- Zfp52 (zinc finger protein 52)
- Zfp715 (zinc finger protein 715)
- Zrsr2-ps1 (zinc finger (CCCH type), RNA binding motif and serine/arginine rich 2, pseudogene 1)

Set: MGS1453 Murine quad low fat diet age20wk v age12wk GSE17576
Study: GSE17576
